CRCGN010_HEPG2_24H:L05
Homo sapiens, Harmonizome dataset Carcinogenome Chemical Perturbation Carcinogenicity Signatures

edaravone 2.51 um perturbation at 24 h in HEPG2 (Carcinogenome)

Set type: small molecule perturbation
Association: gene-small molecule perturbation associations by differential expression of gene following small molecule perturbation
Measurement: gene expression by L1000 assay

Increased expression (33):
PNKP, MYLK, DYNLT3, ADGRE5, RPP38, STK10, INPP4B, PPARG, MYBL2, GPER1, MEST, TIMM17B, PFKL, ADO, GSTZ1, CHN1, IKBKE, SRC, ZNF589, CSK, AMDHD2, ATP11B, MTG1, LOC122526780, ANO1,
PWP2, PSME2, BAD, GSDMD, CCL2, UBQLN2, BAX, NUDT9

Decreased expression (23):
ST6GALNAC2, LDHD, GNAS, RFC2, HSPB1, OXA1L, SLC35F2, TXNRD1, DNM1L, TM9SF3, CDC20, ADI1, BLCAP, EDEM1, SLC7A5, STAT1, REEP5, IARS2, DHRS7, KDM3A, GDF15, HMGCS1, RBM15B
